Sparfloxacin-29 mg/kg in Corn Oil-Rat-Liver-1d
Rattus norvegicus, Enrichr library DrugMatrix

Set type: genes differentially expressed in rat or human cells and tissues after a compound
Resource: https://ntp.niehs.nih.gov/drugmatrix/

Up-regulated or higher (318):
Abhd2, Acaa2, Acat1, Acly, Acox2, Acss2, Adtrp, Auh, Aif1, Akr1a1, Akr1d1, Akr7a3, Aldh6a1, Anapc11, Anapc2, Anapc5, Ang, Apcs, Apoa2, Araf, Asgr2, Atp5f1a, Atp5mc1, Atp5mc2, Atp5mc3,
Atp5pb, Atp6v0b, Bcap31, Bcas2, Bet1, Bkgd, Bri3, Bsg, Btf3, Btg2, Bzw1, C4bpa, C4bpb, C5h1orf210, C9, Ca3, Calm2, Cavin3, Ccs, Cdc42, Cdh1, Cela1, Ces1e, Cideb, Clic2,
Clpx, Cmpk1, Cope, Copz1, Copz2, Cox14, Cox5a, Cpb2, Cpq, Creg1, Crot, Crym, Cstb, Ctdsp1, Ctsh, Cxxc5, Cyb5a, Cyp2a2, Cyp2c11, Cyp51, Cyp7a1, Dctpp1, Dnajc12, Dpys, Dram2,
Eef1b2, Eef1g, Eef2, Egr1, Ei24, Eif2s2, Emc3, Enc1, Ephx1, Erlin1, Erp29, Fabp1, Fabp7, Fads1, Fads2, Farsb, Fcf1, Fdft1, Fem1b, Fermt2, Fh, Fkbp11, Foxa2, Gadd45a, Gadd45gip1,
Gars1, Gck, Gclm, Gdi2, Glyatl2, Golga7, Grpel1, Gsap, Gsta2, Gstm1, Gtf2h5, Gys2, Hadh, Hao2, Hbs1l, Hcfc1r1, Herpud1, Higd2a, Hmg20b, Hmgn1, Hnrnpk, Hprt1, Hsbp1, HSD3B, Hspe1,
Ibsp, Id2, Idi1, Immt, Insig2, Isyna1, Itih3, Itih4, Jade1, Kat5, Kcnt1, Klkb1, Kmt2b, Lamtor2, Lamtor4, Larp4b, Ldhal1, Lias, Lman1, LOC120101643, LOC302085, LOC685548, Maf1, Magt1, Mal2,
Manf, Mbl1, Mcee, Mpc1, Mrfap1, Mrpl18, Mrpl30, Mrpl41, Mrpl42, Mrpl53, Mrps14, Mrps16, Mrps23, Mrps25, Mrps7, Msrb1, Mtch2, Ncln, Ndufa5, Ndufb11, Ndufb8, Nipsnap3a, Nit2, Nme1, Nme2,
Nqo1, Nsdhl, Nt5e, Nupr1, Orm1, Oxa1l, Pabir1, Pacc1, Palmd, Papolb, Park7, Pcbp1, Pck1, Pemt, Pfdn1, Pfdn5, Pigr, Plau, Plbd1, Plbd2, Plg, Pmvk, Pold4, Polr2i, Ppa1,
Ppm1a, Ppp1ca, Ppp1r3c, Ppp2r1b, Prdx1, Prodh2, Prph, Psat1, Psma4, Psma6, Psmb10, Psmb7, Psmd3, Psmd6, Ptgr2, Rack1, Ran, Rarres2, Rcbtb2, Rcl1, Rdh11, Retsat, Rfc1, RGD1565157, Rnd2,
Rnf130, Rnf139, Rnls, Rpl10, Rpl18, Rpl23, Rpl32, Rps10, Rps11, Rps19, Rps20, Rps3a, Rps6, Rps8, S100b, Sc5d, Sccpdh, Scp2, Sdf4, Sdhb, Sec11c, Selenof, Selenop, Selenow, Sephs2,
Serpina10, Serpina3c, Serpind1, Sert1, Shfl, Sigmar1, Slc10a1, Slc19a2, Slc22a1, Slc2a2, Slc38a4, Smad5, Smpd1, Snw1, Snx3, Sod1, Son, Sorbs2, Spcs3, Spp2, Ssna1, St3gal6, Stap2, Stard10, Stbd1,
Stmn1, Stmp1, Stradb, Stt3b, Sub1, Sult1b1, SULT1C1, Tarbp2, Tars1, Timm17b, Tm4sf4, Tmem135, Tmem147, Tmem205, Tmem256, Tmem50a, Tmt1a, Tnfaip1, Tpt1, Tram1, Trappc1, Trim28, Tsc22d1, Txn1, Txnip,
Ubl4a, Ufsp2, Ugdh, Ugt2b15, Uqcrh, Usp5, Uxt, Vdac2, Vdac3, Vkorc1, Vmp1, Vps29, Wbp2, Wdr83os, Wfdc2, Xylb, Ywhah, Zfand6

Down-regulated or lower (282):
Aadat, Abcb11, Abcb6, Abcc6, Acaa1b, Acad8, Acadl, Acadm, Acads, Acadvl, Acox1, Acsl1, Acsl4, Adh1c, Adora3, Adra2b, Agxt2, Ahcy, Akr1c14, Alb, Aldh3a2, Amacr, Ammecr1l, Apoa5, Apoc1,
Apoe, Arap1, Arf5, Arl1, Asic3, Aspg, Tat, Atp5f1c, Atp5f1d, Avpr1a, Azgp1, Baat, Babam2, Banf1, Bckdhb, C17h6orf62-ps1, C1qa, C1qb, C3, Canx, Capn15, Ccl6, Cd74, Cd8b, Cdipt,
Ces1c, Cfi, Cisd1, Cisd3, Cldn3, Clec4f, Clk4, Cltc, Clu, Cmbl, Cmc1, Comt, Cox7b, Cp, Cpn1, Cth, Cxcl9, Cycs, Cyp1a2, Cyp2c22, Cyp2c6, Cyp2e1, Cyp2f4, Cyp3a18, Cyp4f6,
Ddc, Depp1, Dgat2, Dhtkd1, Dnajc15, Uox, Dnpep, Dohh, Dpp4, Dpyd, Dusp2, Dusp3, Dynlt3, Ebpl, Ece1, Echdc2, Eci3, Ehhadh, Eif3g, Eif4a1, Eif5, Eif5b-ps1, Emc10, Ephx2, Etfb,
F5, Faap24, Fasn, Fbxo7, Fbxw5, Fcna, Fetub, Fgb, Fmo3, Ftcd, Fth1, G0s2, G6pc1, Gamt, Gbe1, Gc, Gda, Gjb1, Glod5, Glul, Gnmt, Gpat4, Grhpr, Gsr, Gsta3,
Gstt3, Haao, Hacl1, Hadhb, Hal, Hmga2, Hmgcr, Hp, Hpn, Hrg, Hsd17b10, Hsd17b2, Hsd17b6, Hspa5, Hspa8, Hspb3, Htra1, Inhbe, Insyn1, Ip6k1, Isca2, Kat2b, Katnbl1, Kcna2, Khk,
Kif2c, Pnp, Lamp1, Ldha, Ldlr, Lipc, LOC682398, Lrp1, Ltap1, Lypla1, Macrod1, Maob, Map2k5, Mat1a, Mdh2, Mgmt, Mgst1, Minpp1, Mogs, Mrpl28, Mrps35, Mrps5, Msmo1, Mtarc2, Mtor,
Mvd, Myd88, Napa, Ndfip1, Ndufv2, Nedd8, Nit1, Nlgn2, Nr1h3, Nr1h4, Nr1i2, Nrep, Os9, Osbpl9, Pah, Pbld1, Pcca, Pdcd2, Pdia4, Pecr, Pgap6, Pgk1, Pitpnb, Pkdcc, Plaat3,
Pld2, Pon1, Popdc2, Ppcs, Ppif, Ppp2ca, Ppp4r3a, Prdx4, Proc, Psma5, Psmb4, Pts, Pttg1ip, Pxmp2, Rbm8a, Rbp1, Rdh16, RGD1564906, Rida, Rnase4, Rnpep, Rpl35a, Rpl6, Rps17, Rrp7a,
RT1-Da, Samm50, Scarb1, Scn4a, Sdc2, Sds, Sec63, Secisbp2l, Serp1, Serpina3m, Serpina3n, Serping1, Slc16a1, Slc22a7, Slc25a10, Slc25a30, Slc27a2, Slc37a4, Slc38a3, Slco2b1, Srsf5, Ssx2ip, Stac3, Stat2, Stat3,
Suclg1, Sult1a1, Sult1e1, Swi5, Tacr1, Tbce, Tcp1, Timm10, Tmem14c, Tmem150a, Tmem176a, Tmem97, Tnf, Trap1, Tsku, Tspan12, Tst, Ttc13, Ube2b, Ubqln1, Ugp2, UGT1A6, Upb1, Uqcrc2, Urod,
Use1, Uso1, Usp18, Vps51, Yrdc, Zfp260, Zfp36l1
